CPC014 MCF7 24H-k784-3188-10.0
Homo sapiens, Enrichr library LINCS L1000 Chem Pert

Set type: genes differentially expressed after treatment with a drug or compound
Resource: https://clue.io/

Up-regulated or higher (75):
- TALDO1 (transaldolase 1)
- PTK2B (protein tyrosine kinase 2 beta)
- NCR3 (natural cytotoxicity triggering receptor 3)
- CNOT6 (CCR4-NOT transcription complex subunit 6)
- BNC2 (basonuclin zinc finger protein 2)
- LDB3 (LIM domain binding 3)
- NBR1 (NBR1 autophagy cargo receptor)
- USP14 (ubiquitin specific peptidase 14)
- PGAM1 (phosphoglycerate mutase 1)
- HAVCR1 (hepatitis A virus cellular receptor 1)
- ACAD8 (acyl-CoA dehydrogenase family member 8)
- RNMT (RNA guanine-7 methyltransferase)
- KIAA0753 (KIAA0753)
- EDA (ectodysplasin A)
- PRPF18 (pre-mRNA processing factor 18)
- SEC63 (SEC63 protein translocation regulator)
- AMZ2 (archaelysin family metallopeptidase 2)
- PPAN (peter pan homolog)
- DDX31 (DEAD-box helicase 31)
- CAPZA2 (capping actin protein of muscle Z-line subunit alpha 2)
- NUDT7 (nudix hydrolase 7)
- EAF2 (ELL associated factor 2)
- ANKRD17 (ankyrin repeat domain 17)
- BHMT2 (betaine--homocysteine S-methyltransferase 2)
- RAD50 (RAD50 double strand break repair protein)
- SYNRG (synergin gamma)
- CD40 (CD40 molecule)
- L1CAM (L1 cell adhesion molecule)
- LSM14A (LSM14A mRNA processing body assembly factor)
- DNMT1 (DNA methyltransferase 1)
- RPAP1 (RNA polymerase II associated protein 1)
- NQO2 (N-ribosyldihydronicotinamide:quinone dehydrogenase 2)
- MTMR7 (myotubularin related protein 7)
- EI24 (EI24 autophagy associated transmembrane protein)
- GLI2 (GLI family zinc finger 2)
- DTNA (dystrobrevin alpha)
- PIGF (phosphatidylinositol glycan anchor biosynthesis class F)
- CCL17 (C-C motif chemokine ligand 17)
- GOLGA2 (golgin A2)
- SYNGR3 (synaptogyrin 3)
- PTPN21 (protein tyrosine phosphatase non-receptor type 21)
- PDGFRA (platelet derived growth factor receptor alpha)
- MAP2K2 (mitogen-activated protein kinase kinase 2)
- NOC2L (NOC2 like nucleolar associated transcriptional repressor)
- ADRA1A (adrenoceptor alpha 1A)
- CRIPT (CXXC repeat containing interactor of PDZ3 domain)
- GNAI3 (G protein subunit alpha i3)
- EMILIN1 (elastin microfibril interfacer 1)
- HTR3A (5-hydroxytryptamine receptor 3A)
- METTL4 (methyltransferase 4, N6-adenosine)
- ALDOB (aldolase, fructose-bisphosphate B)
- ERGIC3 (ERGIC and golgi 3)
- PLPBP (pyridoxal phosphate binding protein)
- ARF6 (ARF GTPase 6)
- AASS (aminoadipate-semialdehyde synthase)
- MACROH2A1 (macroH2A.1 histone)
- IFT122 (intraflagellar transport 122)
- MBNL2 (muscleblind like splicing regulator 2)
- ERLIN1 (ER lipid raft associated 1)
- TANC2 (tetratricopeptide repeat, ankyrin repeat and coiled-coil containing 2)
- SMC1A (structural maintenance of chromosomes 1A)
- PTN (pleiotrophin)
- TAF1A (TATA-box binding protein associated factor, RNA polymerase I subunit A)
- COMMD8 (COMM domain containing 8)
- LOC100170939
- CCR3 (C-C motif chemokine receptor 3)
- PROS1 (protein S)
- MEIS3P1 (Meis homeobox 3 pseudogene 1)
- PMM2 (phosphomannomutase 2)
- KCND3 (potassium voltage-gated channel subfamily D member 3)
- KCNK7 (potassium two pore domain channel subfamily K member 7)
- ADGRE5 (adhesion G protein-coupled receptor E5)
- PNP (purine nucleoside phosphorylase)
- KLHL21 (kelch like family member 21)
- ABCA1 (ATP binding cassette subfamily A member 1)

Down-regulated or lower (80):
ACTB ABCD1 CELA2B FRZB DKK3 APOOL GUCY1A2 RRN3 RFX5 APOE RSRP1 CHRNA4 ASPH DNAJA2 CIB2 HMGN2 CPNE3 ALDH6A1 COA1 GAPDH BCLAF1 GRTP1 CDC23 GABRA6 EIF5B
CD7 SATB1 CAPNS1 ALDH3B1 WIPF2 ARL6IP4 INO80B MNAT1 EIF4EBP1 MYL9 C7 BLK BABAM2 APBB2 ATXN2L CAPN9 CES3 AKR1C1 FLJ11292 GAD2 GPLD1 WASF3 DHX9 ATP6V1D ACOX1
ARL4C ST3GAL5 NALF2 BTC PIP4K2B ADCK2 CISD1 CETN3 ATF4 NRG1 DYNLL1 GABBR2 ARHGAP15 DUSP3 CASP10 DNASE2 ABHD6 DUSP7 CAPN3 ATP2A3 RAB27A KPLCE GARS1 COL1A1 ALOX12P2
DHRS12 TMEM248 ESS2 NOP14-AS1 FOLH1
